# CAPN2

Organism: Homo sapiens
Source: CM4AI KOLF21J CRISPRi Gene Perturbation Atlas, Harmonizome

Up-regulated genes (223):
RAB40A, MAP7D1, LRRC3, C6orf163, PODNL1, OR1L6, RABEPK, PPP3CC, CORO6, NECTIN4, MYMK, VCX3B, KRT78, TPPP2, SPAST, BHLHA15, LMO2, TECRL, PKDCC, SPINK13, SGPL1, KLHL1, CAPNS2, IRF7, ASB15,
SAC3D1, SULT6B1, MYO16, DIRAS3, KCNG2, TOMT, TMEM233, PDE3B, TCP11L2, OR56A3, TM4SF20, EDEM2, OGFOD3, NIPAL4, MYL5, MGAM, TYROBP, PCDHA4, ZAP70, B3GNT4, SH2D6, LIME1, ASCL5, PDE7B, NOTUM,
RPA4, RUNDC3A, ANKRD13D, ROS1, C1QTNF1, SPAG6, C11orf96, ART5, IL9R, ANGPTL3, SCN2B, ZFYVE21, TMEM266, EPN1, SHD, H3C13, DAW1, LYRM9, SP140, CARD6, HEPH, UPK3A, MEIOC, NPIPA6, DDX53,
SPOCD1, PDCD1LG2, TBC1D10C, CHD2, SPATA32, CLDN18, PAX6, KANK4, C9orf152, BTG4, NOTCH2NLR, NPPC, RHPN1, GAGE10, RIN1, ATP5F1D, MMP20, TMEM190, PHYHIPL, ADRB2, UBE2G1, MS4A4A, AMDHD2, MAFA, GABRR3,
PCDHGB7, SLC15A5, CHRNA1, SERPINF2, FAM131C, SLC39A5, PQBP1, SMIM38, HLCS, TMEM31, CYP3A43, THEM5, KLF4, PCDHGB4, RUBCN, GRM6, ATG10, POLR1D, COL8A1, LIPH, PLEK2, C1orf146, FOXD1, TMEM139, MYO7A,
ANKRD24, MS4A4E, CACNA1F, TNMD, TRPC7, RBPJL, SPHKAP, HSPB6, TMIE, PEA15, SIGLECL1, DOK2, H3C4, MMP19, ADAMTS9, CASQ1, OCSTAMP, ANKH, ATP1A4, SMCR8, FRK, CTSF, STK36, RPL8, DUSP9,
CNR1, JAG2, LONRF2, TUBA4B, ADORA3, IL18R1, IGSF22, OPTC, GLIPR1L2, MAJIN, MS4A15, ROBO4, C7orf25, NUTM2F, HSBP1L1, MYNN, BHLHE41, LRRC74A, ANXA9, PCDHB4, SLC9C2, SPATS1, PNMA8B, IGFBP3, ODAD1,
SPINK9, CSF1, LAG3, PRSS37, CNR2, MCMDC2, F10, TCEAL4, B3GALT4, GDPD3, ZFC3H1, CXCR5, MESP1, GLYAT, EPHA5, SULT1A4, SPATA31G1, NPB, GTSF1, MACF1, IFI27, CCER2, POLR2J2, NT5DC4, IL11,
CPED1, CD80, CIMAP1A, TMEM236, PDE6A, ARMCX4, SPDYE2B, TFF3, IFITM10, OVOL3, VTN, AOC3, CYP3A4, CHST1, LDHAL6B, CCDC177, RGS11, UNC119, SIK1, TIMM22, GOLGB1, PDZD11, KCNT1
